# Vascular Endothelial Cell-Enriched Genes PMID25700174

Organism: Homo sapiens
Source: Enrichr library HDSigDB Human 2021
Set type: gene signatures collected for Huntington's disease research
Resource: https://www.hdinhd.org/

Genes (336):
ABCB1 ABCC6 ABCC9 ABHD2 ABLIM1 ACACB ACER2 ACIN1 ACKR2 ACVRL1 ADAM10 ADAMTS10 ADCY4 ADGRF5 ADGRL4 AKAP13 ALAS1 ANKRD23 ANKRD37 APBB2 APCDD1 APLNR ARHGAP27 ARHGEF15 ARHGEF5
ARL4A ASB4 ATP10D ATP11C AXIN2 B3GNT2 B4GALT4 BAG3 BCL6B BICRA BSG BTBD7 CA4 CARD10 CASP7 CCDC125 CCDC141 CCHCR1 CCM2L CD2AP CD34 CD40 CD59 CDC42EP3 CDH5
CDKN2A CDKN2B CEP85L CHD5 CHRNB1 CLDN5 CLEC1A CLIC5 CMTM8 CNOT6L COLGALT2 CR1 CR1L CRLF2 CTHRC1 CTNNB1 CTSW CXCL12 CXCR4 CYYR1 DACH1 DCUN1D3 DEGS2 DENND3 DEPP1
DISP1 DKK2 DOK4 DUSP11 EAF1 ECE1 EDN1 EDN3 EFR3B EGFL7 EGFL8 EMCN ENG EOGT EPHB4 ERAP1 ETS2 ETV6 EXOC3L1 FAM114A1 FAM13A FBLN2 FBLN5 FBXL7 FGD5
FLNB FLT1 FLT4 FLVCR2 FN1 FOXL2 FOXQ1 FYCO1 FZD6 GABPB1 GATA2 GIMAP4 GIMAP5 GIMAP8 GOLIM4 GPCPD1 GPR4 GPX7 GRK5 HBB HBD HEG1 HILPDA HIPK3 HMBOX1
HMCN1 HMGCS2 HSPA12B ICAM2 IER5L IFIT1 IFIT1B IFNAR1 IGF1R IGFBP3 IL1R1 IL2RG INPP1 INSR IRF9 ISYNA1 ITM2A ITPR3 ITPRIP JCAD KANK3 KANK4 KCNE3 KCNQ1 KCP
KCTD10 KDR KIF23 KIF26A KIF5B KITLG KLF11 KLF3 KLHL5 LAMB1 LATS2 LAYN LEF1 LMBR1L LNX2 LRCH1 LRRC8C LTBP4 LUZP1 LY75 LY75-CD302 MACF1 MAN2A1 MAOA MAP3K3
MAP4K2 MEGF6 MICA MICB MIDN MKNK2 MMRN2 MNMIP1 MOSPD1 MXD4 MYCT1 MYL12A MYL12B N4BP3 NAMPT NASP NEBL NIBAN1 NMI NOMO1 NOMO2 NOMO3 NOSTRIN NOXO1 OASL2P
PABPC1 PABPC3 PALMD PCDH1 PCDH12 PCLAF PECAM1 PELO PGGT1B PGLYRP1 PGM2 PGM5 PIEZO2 PIK3R6 PIR PKD2 PKN3 PLP2 PODXL POLK POLL PPFIBP1 PRKD2 PRND PROM1
PRORP PROSER2 PSME2 PTPN12 PTPRB PTPRR PVR RAI14 RAMP2 RAPGEF4 RASIP1 RBL1 RECK RFLNB RGL2 RHBDL2 RNF125 ROBO4 RPL11 RPL23 RPL27 RPL38 RPL9 RPS18 RPS19
RPS26 RPS26P11 RPS6 RRP8 SBNO2 SCARB1 SCARF1 SCUBE2 SEMA7A SERPINB9 SGMS1 SGPP2 SH2D3C SH3GLB1 SHE SHLD1 SHROOM1 SIGIRR SIPA1L2 SLC16A1 SLC22A8 SLC25A24 SLC30A1 SLC35F2 SLC38A5
SLC3A2 SLC66A2 SLC6A20 SLC6A6 SLC7A1 SLC7A5 SLCO1A2 SLCO5A1 SMAD1 SMC4 SMURF2 SNAI2 SOX17 SOX18 SOX4 SOX7 SP1 SPAAR SPOCK2 SPTBN1 SRGAP1 ST6GALNAC2 ST8SIA4 STAP2 STARD4
STAT1 STK38 STRA6 STT3A SVIL TAP1 TAPBPL TBC1D2 TCF3 TCF7 TDRP TEAD2 TEK TFRC TIMELESS TJP1 TMEM184B TMEM252 TMEM88 TMOD3 TNFSF10 TPD52L1 TPK1 TSPAN18 TTC32
UNC45B USHBP1 USP18 USP41P VEGFC VGLL4 VSIG10 VWA1 ZAP70 ZFP69 ZIC3

Study: PMID:25700174
